# CPC014 PC3 6H-mls-0435541.0001-10.0

Organism: Homo sapiens
Source: Enrichr library LINCS L1000 Chem Pert
Set type: genes differentially expressed after treatment with a drug or compound
Resource: https://clue.io/

Up-regulated or higher (49):
ADH5 ALG12 ASRGL1 ATP11B BRD3OS C5 CCL17 CDH3 CEP76 CHST5 CNTN1 COPS7B COPS8 CPD CRTAP DTNA ENSA EPN2 FRS3 GADD45A GNAI3 HAVCR1 NPEPL1 NQO2 PAX4
PKLR PLCE1 PODXL PPP1R14B PRX REEP4 RFX1 RIMS2 RPA1 RPA2 RREB1 SERPINB13 SLC27A3 SLC30A10 SLC38A7 SNAPC3 SOD2 SOX11 SPINK2 SPPL2B SQLE SRC WNT7A WSB2

Down-regulated or lower (17):
- ANAPC5 (anaphase promoting complex subunit 5)
- ANKRA2 (ankyrin repeat family A member 2)
- AP1M2 (adaptor related protein complex 1 subunit mu 2)
- BABAM2 (BRISC and BRCA1 A complex member 2)
- CALCOCO1 (calcium binding and coiled-coil domain 1)
- CD8B (CD8 subunit beta)
- CEP135 (centrosomal protein 135)
- CLDN7 (claudin 7)
- COMT (catechol-O-methyltransferase)
- DDX27 (DEAD-box helicase 27)
- DIPK2B (divergent protein kinase domain 2B)
- FN1 (fibronectin 1)
- LINC00472 (long independently transcribed non-coding RNA 472)
- MELK (maternal embryonic leucine zipper kinase)
- MYO1F (myosin IF)
- PHKB (phosphorylase kinase regulatory subunit beta)
- TP53BP2 (tumor protein p53 binding protein 2)
